# CPC017 A375 6H-sb 225002-10.0

Organism: Homo sapiens
Source: Enrichr library LINCS L1000 Chem Pert
Set type: genes differentially expressed after treatment with a drug or compound
Resource: https://clue.io/

Up-regulated or higher (71):
- TCERG1 (transcription elongation regulator 1)
- DTNA (dystrobrevin alpha)
- PPID (peptidylprolyl isomerase D)
- DSN1 (DSN1 component of MIS12 kinetochore complex)
- LIMK1 (LIM domain kinase 1)
- MOCS2 (molybdenum cofactor synthesis 2)
- PPP2R5E (protein phosphatase 2 regulatory subunit B'epsilon)
- LOC100508797
- NPM1 (nucleophosmin 1)
- ATP2B2 (ATPase plasma membrane Ca2+ transporting 2)
- DNTTIP2 (deoxynucleotidyltransferase terminal interacting protein 2)
- PAIP1 (poly(A) binding protein interacting protein 1)
- DERA (deoxyribose-phosphate aldolase)
- DICER1 (dicer 1, ribonuclease III)
- HSPH1 (heat shock protein family H (Hsp110) member 1)
- ALG8 (ALG8 alpha-1,3-glucosyltransferase)
- ITFG1 (integrin alpha FG-GAP repeat containing 1)
- CHCHD7 (coiled-coil-helix-coiled-coil-helix domain containing 7)
- BMP2K (BMP2 inducible kinase)
- IGHM (immunoglobulin heavy constant mu)
- IL17RC (interleukin 17 receptor C)
- CLEC16A (C-type lectin domain containing 16A)
- DNAJC6 (DnaJ heat shock protein family (Hsp40) member C6)
- ACTB (actin beta)
- HOMER2 (homer scaffold protein 2)
- PPIC (peptidylprolyl isomerase C)
- CUL9 (cullin 9)
- TAOK2 (TAO kinase 2)
- DNAI2 (dynein axonemal intermediate chain 2)
- IDUA (alpha-L-iduronidase)
- ARIH1 (ariadne RBR E3 ubiquitin protein ligase 1)
- TADA3 (transcriptional adaptor 3)
- CBLL1 (Cbl proto-oncogene like 1)
- BZW1 (basic leucine zipper and W2 domains 1)
- H4C4 (H4 clustered histone 4)
- ZNF10 (zinc finger protein 10)
- PTGDR (prostaglandin D2 receptor)
- AAK1 (AP2 associated kinase 1)
- LMX1B (LIM homeobox transcription factor 1 beta)
- PPIB (peptidylprolyl isomerase B)
- ELK4 (ETS transcription factor ELK4)
- ALDH18A1 (aldehyde dehydrogenase 18 family member A1)
- DDX19A (DEAD-box helicase 19A)
- EIF4B (eukaryotic translation initiation factor 4B)
- PTPN13 (protein tyrosine phosphatase non-receptor type 13)
- HAVCR1 (hepatitis A virus cellular receptor 1)
- KCNQ2 (potassium voltage-gated channel subfamily Q member 2)
- INTS9 (integrator complex subunit 9)
- TCP10L3 (t-complex 10 like 3 (pseudogene))
- TACC2 (transforming acidic coiled-coil containing protein 2)
- APAF1 (apoptotic peptidase activating factor 1)
- MELK (maternal embryonic leucine zipper kinase)
- ITCH (itchy E3 ubiquitin protein ligase)
- ST6GAL1 (ST6 beta-galactoside alpha-2,6-sialyltransferase 1)
- KCND3 (potassium voltage-gated channel subfamily D member 3)
- BTF3P11 (basic transcription factor 3 pseudogene 11)
- LSM14A (LSM14A mRNA processing body assembly factor)
- XPNPEP2 (X-prolyl aminopeptidase 2)
- HOXD3 (homeobox D3)
- ATP5PF (ATP synthase peripheral stalk subunit F6)
- ITGA2B (integrin subunit alpha 2b)
- CEP72 (centrosomal protein 72)
- WDR26 (WD repeat domain 26)
- LST1 (leukocyte specific transcript 1)
- CDC14A (cell division cycle 14A)
- DYRK1B (dual specificity tyrosine phosphorylation regulated kinase 1B)
- NRG1 (neuregulin 1)
- ZNHIT2 (zinc finger HIT-type containing 2)
- CD4 (CD4 molecule)
- CTBP2 (C-terminal binding protein 2)
- PPFIBP1 (PPFIB scaffold protein 1)

Down-regulated or lower (46):
- ABL1 (ABL proto-oncogene 1, non-receptor tyrosine kinase)
- ACSBG1 (acyl-CoA synthetase bubblegum family member 1)
- ACTG1 (actin gamma 1)
- ADH5 (alcohol dehydrogenase 5 (class III), chi polypeptide)
- AGL (amylo-alpha-1,6-glucosidase and 4-alpha-glucanotransferase)
- AMDHD2 (amidohydrolase domain containing 2)
- ANKRA2 (ankyrin repeat family A member 2)
- APOF (apolipoprotein F)
- APPBP2 (amyloid beta precursor protein binding protein 2)
- ARHGAP26 (Rho GTPase activating protein 26)
- ATP5MJ (ATP synthase membrane subunit j)
- BEX4 (brain expressed X-linked 4)
- BTD (biotinidase)
- CACNA1I (calcium voltage-gated channel subunit alpha1 I)
- CARMIL1 (capping protein regulator and myosin 1 linker 1)
- CASP2 (caspase 2)
- CCR1 (C-C motif chemokine receptor 1)
- CD164 (CD164 molecule)
- CFAP68 (cilia and flagella associated protein 68)
- CILP (cartilage intermediate layer protein)
- CLEC7A (C-type lectin domain containing 7A)
- CSTF1 (cleavage stimulation factor subunit 1)
- EHD1 (EH domain containing 1)
- EIF5A (eukaryotic translation initiation factor 5A)
- FAM149B1 (family with sequence similarity 149 member B1)
- FAM53B (family with sequence similarity 53 member B)
- GNB1L (G protein subunit beta 1 like)
- GYG2 (glycogenin 2)
- HEG1 (heart development protein with EGF like domains 1)
- IFNA14 (interferon alpha 14)
- IPO7 (importin 7)
- ITGB3 (integrin subunit beta 3)
- JMJD7 (jumonji domain containing 7)
- MAP3K4 (mitogen-activated protein kinase kinase kinase 4)
- MPP3 (MAGUK p55 scaffold protein 3)
- MVB12B (multivesicular body subunit 12B)
- MYO1F (myosin IF)
- NQO1 (NAD(P)H quinone dehydrogenase 1)
- NR2F6 (nuclear receptor subfamily 2 group F member 6)
- NRF1 (nuclear respiratory factor 1)
- PRL (prolactin)
- PWP1 (PWP1 homolog, endonuclein)
- ZNF821 (zinc finger protein 821)
- ZNF83 (zinc finger protein 83)
- ZNF862 (zinc finger protein 862)
- ZNF91 (zinc finger protein 91)
